Set: BRD-A24381660_zeranol_VCAP_24.0_h_10.0_um
Species: Homo sapiens
Database: Harmonizome dataset LINCS L1000 CMAP Signatures of Differentially Expressed Genes for Small Molecules
Set type: small molecule perturbation
Association: gene-small molecule associations by differential expression of gene following small molecule perturbation
Measurement: gene expression by L1000 assay

Increased expression (20):
1060P11.3, ABCC4, CLGN, CSGALNACT1, DEFB1, DSG2, GDF15, GLDC, IL6ST, LXN, LY75, NQO1, NT5E, RAP1GAP, SFN, SLC26A2, SLC27A2, SLPI, SPDEF, VPS28

Decreased expression (31):
- RFTN1 (raftlin, lipid raft linker 1)
- DACH1 (dachshund family transcription factor 1)
- ACKR3 (atypical chemokine receptor 3)
- PMM2 (phosphomannomutase 2)
- SOX11 (SRY-box transcription factor 11)
- CADM1 (cell adhesion molecule 1)
- CDO1 (cysteine dioxygenase type 1)
- CD36 (CD36 molecule (CD36 blood group))
- CX3CR1 (C-X3-C motif chemokine receptor 1)
- ATP1B1 (ATPase Na+/K+ transporting subunit beta 1)
- TMEM176B (transmembrane protein 176B)
- CD163 (CD163 molecule)
- ADH1B (alcohol dehydrogenase 1B (class I), beta polypeptide)
- GNAS (GNAS complex locus)
- IGFBP3 (insulin like growth factor binding protein 3)
- VSIG4 (V-set and immunoglobulin domain containing 4)
- PEG10 (paternally expressed 10)
- SLN (sarcolipin)
- DCN (decorin)
- PLEKHM1 (pleckstrin homology and RUN domain containing M1)
- AURKB (aurora kinase B)
- CHI3L1 (chitinase 3 like 1)
- RTN2 (reticulon 2)
- RHOB (ras homolog family member B)
- DPYSL3 (dihydropyrimidinase like 3)
- SNX7 (sorting nexin 7)
- CHAC1 (ChaC glutathione specific gamma-glutamylcyclotransferase 1)
- NIT1 (nitrilase 1)
- EFEMP1 (EGF-like fibulin extracellular matrix protein 1)
- SCN3A (sodium voltage-gated channel alpha subunit 3)
- MARCHF6 (membrane associated ring-CH-type finger 6)
